BRD-A75607876
Homo sapiens, Harmonizome dataset LINCS L1000 CMAP Chemical Perturbation Consensus Signatures

Set type: small molecule perturbation
Association: gene-small molecule associations by differential expression of gene following small molecule perturbation
Measurement: gene expression by L1000 assay

Increased expression (186):
UBE2L6 CAND2 SSPN TCAF1 GRIK2 NARF GSDMB PRR13 ATP6V0E1 HSD17B4 IK CPT1A HECTD3 PDZRN3 THRA TMEM255A TNXB HDAC1 IGSF3 RAB5B IGFBP5 SCUBE3 WLS LMAN2 COL1A2
PRSS12 HSDL2 MARCO PGRMC1 C14orf132 PCYOX1L BCL9 CALCOCO2 ECH1 ELMO2 CDKN1C ATP10D ICMT ABCA8 IDH1 FNBP1L FN3KRP NDP SMARCD3 ASAP3 MMP2 NAGK PYHIN1 SSBP2 BBS4
ZNF671 MN1 MAGEL2 DAB2 AEBP1 BBS9 WNT5A H2BC5 GOLGA2P5 TBC1D2B COL3A1 CUL4B LUM CTSA CBFA2T2 SELENOP SCPEP1 PCOLCE GPNMB FOXL2 UNC5C EIF4EBP2 RBM42 SMPD1 H1-2
GCC2 CXCL12 COL6A1 GNAL NBR1 TUBB4A TK1 GAS1 APMAP CBX1 DLG3 NSF TNNI3 ALDH9A1 RPLP0 EFNA4 MAGED2 GBP2 RAP1GAP PLPPR1 LHFPL2 ASTE1 VPS39 BLCAP RECK
ZNF451 AAMDC WFS1 HSPB3 ETFDH SLC46A3 TPST1 CDK5 HSD11B2 TMSB15A SLC35E2B MEG3 OSR2 PLAAT1 GNAI2 ULK1 TSN MPPED2 GJA1 MYCN DPYSL3 PLAAT4 GLT8D2 F8 LAMB4
ATP5IF1 VASH2 EFHD1 HBP1 VPS45 SERPING1 DCXR PRPSAP1 SIRT4 NUPR1 CDC25B CALCOCO1 DDR2 NASP C1QB ENPP4 EIF4A3 CRKL SLC1A1 KIDINS220 GSTK1 ARL6IP5 ZNF862 TKTL1 FOXO4
HADHB RHOT1 ATP6AP2 SLC25A20 ADAMTS3 ACAP2 LCMT1 DCTN2 NEK2 DHX29 ANKRA2 ITM2A RAB40B H2BC21 VAMP3 ACAD10 ARNT MGST3 H2AC6 MATCAP2 AHDC1 SACM1L RPL17 BORCS6 MAP1A
PCK1 DNAJC8 PI4KA CYTH1 DDX25 ASS1 DCN PPP1R13B ARL4D MPC1 FDFT1

Decreased expression (245):
URB2, PUM3, MYC, BYSL, FOSL1, ZNF202, NOP14, EPHA2, WDR43, TWNK, TTC27, DKK1, PUS1, TNFRSF12A, NLE1, NOP16, MTPAP, SLC25A37, SFN, SIRPB1, NOC3L, ZNF593, MCTP1, PPRC1, NFKBIE,
DNAAF8, BHLHE40, RRS1, TSR1, UTP20, PTRH2, GRWD1, PLAU, CDC42EP2, KCMF1, SPATS2L, C10orf95, AEN, PNO1, GTPBP4, GPR50, TGFA, POLR3D, KLC2, CYP24A1, RDH8, ENTR1, FAM216A, SLC35F2, METTL1,
CXCL8, LONRF3, PUS7, FXN, DVL1, NOP2, DPH2, RRP15, NOL6, PHLDA1, GCFC2, SLC66A2, ZNHIT6, SYNJ2, FHL2, GJD2, IER3, DYNLL1, WDR3, KCNJ15, WDR74, URB1, LIF, THUMPD2, ATIC,
IL5RA, RRP12, ADGRE3, RSL1D1, KRT38, GRPEL1, XPA, TAL1, AGR2, RAB35, C12orf43, MAFF, PRR7, FKBP11, KLF1, COA7, HMBS, GPR52, GPR3, LTBR, GNL3, NDUFAF4, RNF126P1, SPRY2, COX10,
BCL2L1, ABCE1, AMD1, PDGFA, ITPA, TRMT61A, COTL1, CIAPIN1, RNF208, CLCF1, KRT6B, FBXW10B, DUSP13B, HTR5A, IL1B, PPAN, SAMD4A, PDE4D, KIFC3, SSUH2, PDLIM4, NEUROD6, SSX3, RELB, LILRA2,
OR7C2, KCNJ9, DNAJC2, NELL1, PPP1R15A, AGO2, DGCR5, PLA2G2E, AJAP1, SIRAL2, KRT6A, CCDC85C, HBD, SLC6A13, BASP1, AIMP2, YRDC, OR1D2, DDX10, VARS1, MICALL1, LETM1, ANKRD40, TNFRSF10C, OPRK1,
DPM2, ANXA3, QTRT1, PRMT1, INAVA, POLR3E, INPP1, DNAH3, CCN2, WNT8B, CRYBB3, SYDE1, S100P, RIN1, LST1, UGGT2, MICAL2, CHD1L, GEMIN7, SLC41A3, POLR3C, MATN3, PPIF, ATP6V0A2, BTG2-DT,
PFAS, PLAUR, HPD, TRPV5, SMAD3, MRTO4, CCKBR, ENTPD1, DUSP6, TFB2M, ADORA2B, FGF22, SLC6A14, DUSP7, CCDC59, CC2D2B, SATB2, KRT37, TMEM33, FGFBP1, CTNNAL1, ZNF692, SLC2A9, SMYD5, CRH,
DDX31, ABCC2, TIMCC, FSTL4, ZNF512B, EXOSC2, ARAP3, HYAL4, DKK4, NPM3, OR1A1, HRH2, MYBBP1A, KRT10, SPRY4, CAMKK2, EIF3J, CAPN11, MLH3, AHSP, CDX4, OSBPL10, SCNN1D, DDX21, RGS12,
GLRA2, PHLDA2, PGLYRP4, GPR135, MAK16, CAPRIN2, DAZAP1, TOE1, HDC, CCR8, BMAL2, SLC19A1, CYREN, EFCAB6, PHLDA3, BOP1, DHRS12, BRIX1, NPHS2, DUSP5
